Organism: Homo sapiens
Source: Enrichr library LINCS L1000 Chem Pert
Set type: genes differentially expressed after treatment with a drug or compound
Resource: https://clue.io/

Up-regulated or higher (49):
ADO, ADRA1A, AGL, APEH, ARL6IP4, ASCL1, ASMT, ATG12, ATP2A3, ATP6V0C, ATXN7L1, AURKA, BAZ2A, CAPNS1, CASP10, CASP6, CBLB, CD68, CDH17, CELF2, CLCNKB, CRB1, CYP2A7, DHRS12, DYNC1LI2,
EPHA3, FOXG1, GATA3, GNG5, GNL3L, GPAA1, GPRASP3, HRH3, IL16, ITGA2, KAT7, KHDRBS3, MAPKBP1, MAU2, MBNL1, NRF1, PAGR1, PRY, RAB27A, RC3H2, SPATA6, TSR3, UTP25, ZNF10

Down-regulated or lower (77):
- CMPK1 (cytidine/uridine monophosphate kinase 1)
- CPNE3 (copine 3)
- YIPF1 (Yip1 domain family member 1)
- IFI44L (interferon induced protein 44 like)
- CMAS (cytidine monophosphate N-acetylneuraminic acid synthetase)
- ACOX1 (acyl-CoA oxidase 1)
- ZWILCH (zwilch kinetochore protein)
- NR4A3 (nuclear receptor subfamily 4 group A member 3)
- IL22RA1 (interleukin 22 receptor subunit alpha 1)
- HTR5A (5-hydroxytryptamine receptor 5A)
- HDC (histidine decarboxylase)
- H2AC11 (H2A clustered histone 11)
- AUP1 (AUP1 lipid droplet regulating VLDL assembly factor)
- ATP5F1D (ATP synthase F1 subunit delta)
- FRMPD1 (FERM and PDZ domain containing 1)
- CLU (clusterin)
- EHMT1 (euchromatic histone lysine methyltransferase 1)
- CALU (calumenin)
- KIR3DL1 (killer cell immunoglobulin like receptor, three Ig domains and long cytoplasmic tail 1)
- DYRK1B (dual specificity tyrosine phosphorylation regulated kinase 1B)
- NR0B1 (nuclear receptor subfamily 0 group B member 1)
- AGPAT1 (1-acylglycerol-3-phosphate O-acyltransferase 1)
- NALF2 (NALCN channel auxiliary factor 2)
- OTUB1 (OTU deubiquitinase, ubiquitin aldehyde binding 1)
- DPYD (dihydropyrimidine dehydrogenase)
- NRL (neural retina leucine zipper)
- NSUN6 (NOP2/Sun RNA methyltransferase 6)
- ZNF451 (zinc finger protein 451)
- ABR (ABR activator of RhoGEF and GTPase)
- ZNF586 (zinc finger protein 586)
- TRPM3 (transient receptor potential cation channel subfamily M member 3)
- CDH6 (cadherin 6)
- BTD (biotinidase)
- ARHGAP26 (Rho GTPase activating protein 26)
- APMAP (adipocyte plasma membrane associated protein)
- SLC27A3 (solute carrier family 27 member 3)
- ID4 (inhibitor of DNA binding 4)
- SYT1 (synaptotagmin 1)
- CEP68 (centrosomal protein 68)
- KCND2 (potassium voltage-gated channel subfamily D member 2)
- PRB1 (proline rich protein BstNI subfamily 1)
- KCNMA1 (potassium calcium-activated channel subfamily M alpha 1)
- CCDC25 (coiled-coil domain containing 25)
- RNMT (RNA guanine-7 methyltransferase)
- ANK1 (ankyrin 1)
- CHD8 (chromodomain helicase DNA binding protein 8)
- ENSA (endosulfine alpha)
- CORO1A (coronin 1A)
- RAB11B (RAB11B, member RAS oncogene family)
- HLA-DRA (major histocompatibility complex, class II, DR alpha)
- MIA2 (MIA SH3 domain ER export factor 2)
- NPR2 (natriuretic peptide receptor 2)
- DRD1 (dopamine receptor D1)
- RGS9 (regulator of G protein signaling 9)
- SYT11 (synaptotagmin 11)
- ALOX5AP (arachidonate 5-lipoxygenase activating protein)
- ZNF329 (zinc finger protein 329)
- LIN7A (lin-7 cell polarity scaffold A)
- MPZL1 (myelin protein zero like 1)
- NR3C1 (nuclear receptor subfamily 3 group C member 1)
- DMP1 (dentin matrix acidic phosphoprotein 1)
- NR0B2 (nuclear receptor subfamily 0 group B member 2)
- RAI14 (retinoic acid induced 14)
- AVEN (apoptosis and caspase activation inhibitor)
- GABRQ (gamma-aminobutyric acid type A receptor subunit theta)
- ITGA8 (integrin subunit alpha 8)
- ID3 (inhibitor of DNA binding 3)
- B9D2 (B9 domain containing 2)
- CDC14B (cell division cycle 14B)
- CYP4A11 (cytochrome P450 family 4 subfamily A member 11)
- ENPP1 (ectonucleotide pyrophosphatase/phosphodiesterase 1)
- CYP51A1 (cytochrome P450 family 51 subfamily A member 1)
- PROM1 (prominin 1)
- RBCK1 (RANBP2-type and C3HC4-type zinc finger containing 1)
- DPT (dermatopontin)
- CCL5 (C-C motif chemokine ligand 5)
- DAPK3 (death associated protein kinase 3)

Gene list: CPC015 A549 24H-colforsin-10.0
